Set: MAP2K1 CPC006 HCC515 24H:BRD-K57080016-001-04-3:80
Species: Homo sapiens
Database: KEA3, L1000FWD kinase drug targets library
Content: genes that change under drugs that target the kinase (L1000)

Genes (477):
AARS1, ABAT, ABCD3, ACSL5, ADAM10, ADAMTS1, ADD3, ADH5, ADM, ADO, ADORA2B, AGT, AHNAK, AKR1C1, AKR1C2, ALDOC, AMACR, ANK2, ANP32B, ANXA1, ANXA4, APOH, AQP1, AREG, ATP6V1D,
AUH, AUTS2, AZGP1, B3GALNT1, BAALC, BCL6, BHLHE41, BIRC3, BMP4, BNIP3, BNIP3L, BPI, BST2, BUB3, C1RL, C3, C4BPB, C5, C9, CA2, CALD1, CAMP, CAPN1, CARMIL1, CAT,
CAV2, CCDC85B, CCL18, CCL4, CCL5, CCNA2, CCND1, CCND2, CCNF, CD44, CD69, CD74, CD8A, CDC20, CDC25A, CDC45, CDC6, CDCA4, CDH1, CDH3, CDK1, CDK4, CEACAM5, CEBPD, CENPU,
CEP55, CFB, CFD, CH25H, CHI3L1, CHP1, CHST2, CIT, CITED2, CKLF, CKS2, CLC, CLIC4, CLU, COBL, COBLL1, COL14A1, COL18A1, COL4A1, COL4A2, COL6A2, CP, CRP, CRYAB, CRYZ,
CSRP1, CST1, CTNNA1, CXADR, CXCL12, CXCL3, CXCL6, CYB5A, CYRIA, DBI, DCN, DDIT3, DDX3Y, DEFA4, DEFB1, DHCR24, DLG5, DNAJB1, DNAJB2, DSP, DTL, DTX4, DUSP2, DUSP4, DUSP5,
DUSP6, DUSP7, DYNLRB1, EFHD1, EFHD2, EFNA1, EGR2, EGR3, EIF4E, EIF4EBP1, EIF5A, ELF1, ELF3, ELOVL2, EPHA3, EPS8L2, ERBB2, ETV5, EVI2A, EXO1, EZH2, FADS1, FAM114A1, FAM13A, FAR2,
FARP1, FBL, FCER1A, FCN1, FEN1, FGA, FGB, FGFR3, FGG, FGL1, FJX1, FKBP1B, FLRT3, FN1, FNDC3B, FOLR1, FOSL1, FOXC1, FSTL1, FXYD3, GABARAPL1, GALE, GALNT6, GBE1, GDF15,
GINS2, GJA1, GLDC, GLIPR1, GNA14, GNG11, GNLY, GPATCH8, GPER1, GPRC5A, GPX2, GRAMD2B, GRB14, GSTA1, GSTM3, GSTP1, GTSE1, GUSBP11, GZMA, GZMK, H2AC6, H2AX, H2AZ1, H2BC5, H4C3,
HBEGF, HGD, HMGA1, HMGB2, HOMER1, HOPX, HSPA6, HSPB1, IARS1, IER3, IER5, IFI16, IFI27, IFIT1, IFRD2, IGF1, IGFBP2, IGFBP7, IGHD, IGHM, IGKC, IGKV1-5, IGKV4-1, IGL, IGLL3P,
IGLV2-23, IMPDH2, IRF7, ISG15, ITM2A, JCHAIN, JMJD6, JUP, KCNJ16, KCTD5, KIF11, KRT14, KRT17, KRT19, KRT5, KRT7, LAMA5, LAMB1, LAMC1, LAMP2, LAPTM4A, LCN2, LDLR, LGALS3, LOXL2,
LSM5, LSM7, LYZ, MAD2L1, MAFF, MAGED2, MAOA, MATN2, MBNL2, MCM10, MCM2, MCM3, MCM4, MCM5, MCM6, MCM7, MCOLN1, ME1, MGLL, MIR22HG, MKI67, MMP12, MPHOSPH9, MSMB, MT1E,
MT1F, MT1M, MTHFD2, MUC1, MVP, MXRA5, MYC, MYL6, MYL9, MYO1B, MYO5C, MYO6, NAP1L1, NAP1L3, NAT1, NAXD, NDRG1, NDUFB4, NEBL, NFIB, NFIL3, NID1, NID2, NNMT, NOLC1,
NOTCH1, NPM3, NR4A3, NRN1, NT5E, NUPR1, OBSL1, P2RX5, P4HA1, P4HA2, PA2G4, PALLD, PAPSS2, PBLD, PBX1, PBXIP1, PCNA, PDCD4, PDE4B, PDGFA, PDSS1, PDZK1, PDZK1IP1, PFKL, PFKM,
PHACTR2, PHLDA1, PHLDA2, PIK3R3, PLA2G7, PLAAT3, PLAGL1, PLAT, PLAU, PLIN2, PLN, PLOD2, PLXNB2, POLA1, POLE2, POLE3, POLQ, POLR1G, PON2, PPARG, PPAT, PPIC, PPIF, PPL, PRG2,
PRIM1, PRKACB, PRKDC, PRNP, PROM1, PRPF4, PRR7, PRSS23, PTGER4, PXDN, PYCR1, QPRT, RANBP1, RAP1GAP, RARRES1, RBP1, RBP4, RBPMS, RDX, RETREG1, RFC3, RFC4, RGS10, RHOB, RIN2,
RNASE4, ROBO1, RPIA, RPN2, RRAGD, RRM2, RRS1, RTN1, RUBCNL, SATB2, SCARB1, SCG5, SCML1, SCNN1A, SCUBE2, SDC2, SEMA6A, SERPINA3, SFRP1, SFRP4, SH3BGRL, SH3YL1, SHMT2, SLC16A1, SLC1A1,
SLC20A1, SLC25A32, SLC27A2, SLC2A1, SLC2A3, SLC38A1, SLC39A8, SLC3A1, SLC4A4, SLC7A1, SLC7A11, SLPI, SMARCA1, SORBS2, SOSTDC1, SOX9, SPAG4, SPINK1, SPINK2, SPINT1, SPRY4, SST, ST3GAL5, STK10, STS,
SULT1A1, SUV39H1, SYBU, SYNE2, TACSTD2, TAGLN, TAX1BP1, TAX1BP3, TCF7L1, TEX10, TGFA, TIMM9, TIMP3, TM9SF3, TMED2, TMEM158, TMEM38B, TMEM45A, TMEM47, TMT1A, TNFSF10, TNS1, TNS3, TOP2A, TRD,
TRDV3, TRIB3, TRIM29, TRIP13, TSC22D3, TSPAN4, TSPAN5, TTC39A, TUSC3, TXN, UBE2M, UBE2S, UCP2, UGT2B28, USP1, VAMP8, VAV3, VTCN1, WEE1, WFDC2, WIF1, WT1, XPOT, ZBTB35, ZIC1,
ZNF551, ZNF586
